Gene set: LJP005 BT20 24H-XMD16-144-0.37
Species: Homo sapiens
Database: Enrichr library LINCS L1000 Chem Pert
Set type: genes differentially expressed after treatment with a drug or compound
Resource: https://clue.io/

Up-regulated or higher (31):
ATF3, ATP1B1, AURKA, CDKN1A, CENPE, CTH, DIRAS3, DSP, EGR1, FOLR1, GCC2, H1-2, H2AC6, H2BC12, H2BC12L, H2BC21, H2BC5, IMPA1, KIF14, MAP4K4, MOXD1, ODC1, PLPP3, PTX3, SELENOP,
SEMA4C, SERPINI1, TENT5A, TMBIM6, TUBB2A, TUBB2B

Down-regulated or lower (30):
- ABLIM1 (actin binding LIM protein 1)
- AKR1C3 (aldo-keto reductase family 1 member C3)
- ALDH1A3 (aldehyde dehydrogenase 1 family member A3)
- ATP6V0E2 (ATPase H+ transporting V0 subunit e2)
- CCNE2 (cyclin E2)
- CDKN2A (cyclin dependent kinase inhibitor 2A)
- COL10A1 (collagen type X alpha 1 chain)
- EFEMP1 (EGF-like fibulin extracellular matrix protein 1)
- FABP4 (fatty acid binding protein 4)
- FN1 (fibronectin 1)
- IFRD2 (interferon related developmental regulator 2)
- INHBA (inhibin subunit beta A)
- ITGB1BP1 (integrin subunit beta 1 binding protein 1)
- LRIG1 (leucine rich repeats and immunoglobulin like domains 1)
- MAF (MAF bZIP transcription factor)
- MUC16 (mucin 16, cell surface associated)
- NAT1 (N-acetyltransferase 1)
- PLAAT4 (phospholipase A and acyltransferase 4)
- PLAT (plasminogen activator, tissue type)
- POLE2 (DNA polymerase epsilon 2, accessory subunit)
- RARRES1 (retinoic acid receptor responder 1)
- RARRES2 (retinoic acid receptor responder 2)
- REXO2 (RNA exonuclease 2)
- RGCC (regulator of cell cycle)
- S100A9 (S100 calcium binding protein A9)
- SCD (stearoyl-CoA desaturase)
- SFRP1 (secreted frizzled related protein 1)
- SLC25A46 (solute carrier family 25 member 46)
- THBS2 (thrombospondin 2)
- TM4SF1 (transmembrane 4 L six family member 1)
